Organism: Homo sapiens
Source: Enrichr library L1000 Kinase and GPCR Perturbations
Set type: genes differentially expressed after knockdown, knockout, mutation or overexpression of the named gene
Resource: https://clue.io/

Up-regulated or higher (300):
ABI3BP, ABTB2, ACO2, ACTG1, ADAM11, ADAM5, ADAMTS7, ADGRB2, ADGRL3, ADH7, ADRB1, ADRB3, AKAP5, AMACR, ANKMY1, ANKS1B, ARL4D, ASAP2, ATG16L1, AVP, BBS9, BPY2, BRSK2, BTBD8, BUD31,
C12orf43, C1QL1, C22orf31, C8orf44, CABP5, CACNA1E, CACNA1I, CADM3, CAMKV, CARD14, CASKIN2, CASP5, CBFA2T2, CCDC177, CCDC22, CCDC33, CCDC70, CCIN, CCT8L2, CCZ1, CD38, CDH8, CDK13, CDK16, CDKL3,
CHRNA10, CHRNA6, CNGB1, CNR1, CNTN2, COMT, CRYBB2, CUL3, CYP2U1, CYSLTR2, DAB1, DCHS2, DGCR5, DHX58, DIABLO, DLG1, DLGAP4, DNAH6, DNAH9, DNAI1, DNAI2, DNAI4, DNM2, DPF1, DRC3,
DRD1, DUSP21, ECHDC3, EIF1B, EPHA5, EPHB6, ESR2, ESRRA, EXTL1, FAM149B1, FAM153A, FAM174B, FAM182B, FBXL18, FGF20, FGF23, FLCN, FNDC11, FRS3, GABRB3, GAL3ST1, GCNT4, GFRA2, GGTLC2, GJC2,
GNAT1, GNG3, GP6, GP9, GPR153, GRID2, GRIN1, GRM3, GRM5, GRM7, GRM8, GSG1, GSTCD, GTPBP2, H1-6, H2AC13, H2AC14, H2AC18, H2AP, H3-4, H4C8, HAND2, HDAC6, HLA-DRB4, HMGCR,
HNRNPA2B1, HOXA2, HOXA4, HOXA5, HOXA6, HOXC13, HSD17B3, HSD17B7, IBA57, ICAM5, ICOSLG, IFNW1, IGKC, IGKV1-5, INO80B, IQCH, IQSEC2, ITPKA, KCNG1, KCNJ4, KCNJ5, KCNK13, KCNQ2, KCNQ4, KLF17P1,
L3MBTL1, LILRA1, LINC01587, LINC02249, MAEA, MAMLD1, MAP2K7, MAPK10, MAPK4, MAPRE3, MBOAT7, MGAT3, MINDY3, MTCL2, MTOR, MVB12B, MXD4, MYO16, NDST3, NECAB3, NEK1, NEUROG1, NFYC, NHLH1, NIPAL3,
NLGN3, NMBR, NOVA2, NOX3, NPHP4, NR5A1, NXF2, NYX, OCM2, OR7A17, OTOF, OTUD4, P2RX6, PABPC1, PAX4, PCDH11X, PCDHGC3, PCSK6, PDE6A, PDHX, PDYN, PHF24, PIDD1, PLCH2, PLGRKT,
PMVK, POR, POU3F1, POU3F3, PPIAL4A, PPIP5K1, PPP6R2, PQBP1, PRAMEF12, PRKACG, PRLR, PRMT8, PROS1, PRPS1L1, PRRG3, PRSS53, PTPRO, PTPRT, RAB40B, RALGAPB, RAP1GDS1, RAP2A, RASAL2, RBPJL, RFPL1S,
RFPL2, RGS7, RING1, RMC1, RNF114, RPL10A, RPL24, RPS20, RPS7, RSPH14, RSPH6A, S1PR2, S1PR5, SBF1, SCN2B, SCO2, SEMA4G, SEPTIN4, SHH, SLC11A2, SLC13A4, SLC30A4, SLC35A2, SLC39A9, SLC41A3,
SLC66A3, SLC9A5, SMARCA5, SNAPC2, SNX13, SORCS3, SPEF1, SQSTM1, SSUH2, SYNJ2, TEX11, TIMM17B, TLR6, TLX1, TM4SF5, TMEM238L, TMEM242, TMEM254, TNNI3K, TP53AIP1, TRPC4AP, TSPAN32, TTC9, TTPAL, TUBA1C,
U2AF2, UBC, UBE2I, UBE3C, UCN, VENTX, VPS28, VPS53, VWA7, WNT16, ZBTB17, ZFPL1, ZFTA, ZNF271P, ZNF334, ZNF335, ZNF343, ZNF44, ZNF550, ZNF76, ZNF768, ZNF787, ZNRF4, ZSWIM8, ZZEF1

Down-regulated or lower (300):
HNF1A, CASP10, ABCC9, ZNF174, PPP2R5A, SLC17A1, IFNA16, TAS2R9, CYP20A1, KRT84, ID2B, TEX13A, P2RY10, FBXO40, ADAM18, VN1R1, RPL12, RFC5, CLEC4E, FAM135A, UMPS, LYN, KCNA2, C5AR2, GYG1,
SMG7-AS1, ELOA2, INPP5B, ADAMTSL2, PURG, GIPR, FSHR, CELA3A, NPHP1, ZIC4, IFNA10, GUCY2F, PIGB, ZNF674, CHRNB3, DDX28, IL16, ZBTB33, BRCA2, ADRA1A, TMLHE, ZNF235, GPR50, GPR135, HIF3A,
MINAR1, PPP1R3A, SCTR, RARS2, GH2, APAF1, RPL7, NPHS1, GSTT4, SLC22A6, CRELD2, LOC57399, SLC25A31, RPL8, ATAD5, EFR3B, EEF2KMT, TIMELESS, PCDHA2, TLL1, KRT36, ADCY10, ART1, ZNF208, ZNF480,
DHFR, FBXO42, CDC25C, HAUS5, ELP3, ADGRF1, PTTG2, ZNF549, TFAP4, TIPIN, GSC2, OR2W1, OR2B6, RPS6, IFNA5, CSRP1, OCLM, PPEF2, ZNF440, LINC00837, PTH1R, NCLN, NIN, VHL, IL36G,
ZNF225, FASTKD2, FLT3LG, POLE, SF3A3, SLC13A1, KNL1, PIK3R4, SH3TC2, XYLB, TLL2, MTMR8, DCAF17, RPS16, MED16, GPRC5D, HROB, MAP1S, CXXC4, LINC00588, JAK3, NCBP1, SLC5A12, AP4E1, NUP85,
MLL4, PLA2G3, ZNF586, SLC2A11, NAG18, CDT1, CADPS, SLC4A10, PLEKHA8P1, MCM3AP, GLRA3, PKMYT1, GHRHR, KIF26B, IGHG1, DMC1, CASC3, LCOR, CCDC144A, POU1F1, TACR3, GPR37L1, NPY2R, PIK3CG, H4C6,
SPART, LONRF3, CDON, ATP1B4, PCDHA6, CNGB3, STRA6, LRRFIP1, FOXE3, ZNF695, AKIRIN2-AS1, PLAA, KDM4B, GIT2, TAF6L, TAS2R7, GP5, LINS1, YY2, ST8SIA2, ZNF460, CHAF1A, MCF2L2, CHRNE, SP4,
ADCYAP1, LOC1720, F2RL3, IL17A, CLCA3P, THPO, IFNA8, DHRS7, GLE1, ZNF142, ABCD2, NDUFAF5, SLIT3, MTHFD2, POU6F1, SPICE1, NUP214, MTHFS, BMP8B, ITGB1, USP2, HPSE2, CHRNB4, BMP15, METTL17,
LOC100130331, COL1A1, CTAGE1, WASHC5, OPRM1, CLN6, AGMAT, DSTYK, GCDH, PDCL, GNRHR, NEK7, TRMT44, TAS2R3, ZNF407, PMCH, MLNR, HRH4, ALDH8A1, GPR45, GPALPP1, MIER2, KCNC3, DNMT3L, WNT1,
ZNF324B, EXOC6B, SMG6, ZNF442, GFI1, INVS, TAS2R13, HNRNPA3P1, MRPS18C, TRPC7, CDK2, CREBBP, RPL35, LCAT, EDRF1, NRF1, SERPINB9, RRH, ASMT, UNKL, PIWIL2, SLCO1A2, SMIM2, SP100, MRPL20,
FAM13C, DGKE, SCAND2P, RAD54L, TNP2, IKZF3, RBMS3, BCL9, FANCI, STIL, OR7C1, KIF24, STAMBPL1, DELEC1, CACNG5, PCDHGB6, PITPNM3, OR7E87P, CHRND, RPS3A, AVPR1A, KHDC4, FANCG, KIAA0319, PLP2,
KIF25-AS1, KLF3-AS1, TAB1, LRIT1, HCRTR1, MYO7B, GARNL3, MAP4, FAM76A, GAPDH, RPL5, NRAP, LPAL2, TEDC2, TRAV8-3, AGBL3, BLOC1S1, SCGB1D1, DCAF1, TNFSF11, FBXO4, CDY1, GAB1, DTWD1, G3BP2

Set: PDGFRB knockdown 96h PC3
